Set: LJP005 HT29 24H-dovitinib-10
Species: Homo sapiens
Database: Enrichr library LINCS L1000 Chem Pert
Set type: genes differentially expressed after treatment with a drug or compound
Resource: https://clue.io/

Up-regulated or higher (134):
ACAA1, ACKR3, ADH1B, AMACR, ARL6IP5, ARMCX1, ASAH1, ATP6V1D, BAG3, BANK1, BCL6, BIRC3, BNIP3L, C1RL, CALCOCO1, CAST, CCNG2, CD9, CDKN1A, CFB, CHI3L1, CITED2, CREBL2, CSTB, CYP1B1,
DDX3Y, DDX60, DHCR24, DLD, DNASE1L1, DUSP22, ECM1, EIF1AY, EPB41L2, EPS15, F13A1, FAM50A, FOXO1, FOXO4, FUCA1, GABARAPL2, GATA6, GPNMB, GSN, GSTZ1, GULP1, GYG2, HBP1, HECA, HLA-B,
HLA-C, HLA-E, HLA-F, ICAM1, IDS, IFI27, IFI6, IL32, INSIG1, IRF7, ISG15, KAT2B, LAGE3, LAMA3, LDLR, LPIN2, LTB, MAF, MAFB, MAOA, MAP3K7CL, MARCHF2, MIR22HG, MKNK2, MSMO1,
MVP, MYO6, NFKBIA, NNMT, NPC2, NUPR1, OAS1, OPTN, ORAI3, PDZK1IP1, PHYH, PIK3IP1, PINK1, PLA1A, PLA2G4C, PNRC1, PPBP, PRSS23, PSMB8, QPCT, RAB9A, RAP1GAP, RAP2A, RARRES1, RELB,
RPS4Y1, RRAGC, SC5D, SCCPDH, SCD, SDCBP, SELENBP1, SH3BGRL, SHFL, SLC1A1, SLC67A1, SPON2, SRI, STX7, SWAP70, TAX1BP1, TPP1, TRIM22, TRPM4, TSC22D3, TSPAN3, TSPAN31, TUBB2A, TXNIP, UBE2H,
UBE3B, VAT1, WASHC4, WDR45, WDTC1, WIPI1, YPEL5, ZBTB18, ZNF217

Down-regulated or lower (111):
KRT18, AREG, PPAT, BICD2, MUC5B, SPATS2L, DLEU1, UBE2S, MRTO4, IGL, NOLC1, EXOSC2, NME1, SRM, AKR1C2, MAP1B, GPX2, PYCR1, NHP2, PNP, PAICS, LAPTM4B, SORD, BZW2, FST,
NOP16, PLAC8, SRSF7, WDR74, MYC, CHEK2, HBE1, PTGS2, MAPK13, RRP12, STC2, TENT5A, TMPO, PUM3, IGFBP5, PLK1, NID2, GMNN, NOP56, ANP32B, H2AX, GAL, SDC2, CCDC86, PHGDH,
PRPF4, IPO4, FABP5, PDSS1, RAB31, COL1A2, TRAP1, POLE3, S100P, CCT5, SIK1, GPRC5A, LTF, DDX21, DLK1, PEG10, BOP1, UCK2, CADM1, PPIF, DHRS2, RPIA, TPD52, FOSL1, LOXL1,
SEH1L, CSTA, EPCAM, ODC1, TRIP13, MCM5, ITM2A, SFN, PRDX4, DKK1, CD24, SDC1, EZH2, EMG1, RRS1, SYNCRIP, ANP32E, ADORA2B, AGPAT5, NLE1, PNO1, TWNK, WDR12, FBL, RANBP1,
AQP3, DPH2, AKR1C1, NPM3, NXT1, SKIC8, BYSL, NUP155, PPRC1, GINS2, ID1
